Gene set: CPC006 RKO 6H-narciclasine-10.0
Species: Homo sapiens
Database: Enrichr library LINCS L1000 Chem Pert
Set type: genes differentially expressed after treatment with a drug or compound
Resource: https://clue.io/

Up-regulated or higher (80):
ACOX1 ALDH1A2 ALDH7A1 ANAPC5 ARID5B ARL6IP4 ARRB2 ASAP2 ATP2A3 ATP2B3 ATPAF2 BTD C11orf71 C5 CA14 CALM1 CALU CCDC25 CCDC59 CCL25 CCND2 CD44 CHD8 CYP2A7 DCUN1D4
DDX28 DKK3 DNAH9 DTNA DTX2 DYRK1B DYRK2 EI24 FEZ2 GINS2 GM2A GPR107 GUF1 H2BC4 HAVCR1 HBB HNRNPA3 HUNK IFNA2 ITGB3BP ITIH4 JUN KCNK1 KIF5C LSM14A
MATR3 MPC2 NFIB NOX4 NPM1 NQO2 NR0B1 NR0B2 NRIP1 PHKB PNP PRCP PSMD10 RAD50 RASA1 REG1CP RTN3 SHB SPR TAF1A TM4SF1 TOMM70 UBQLN2 UBR7 UTP14A
WASHC3 ZNF821 ZNF83 ZWINT ZXDB

Down-regulated or lower (84):
ABCC8, ABI2, ACOT7, ACTL7A, ADAM17, AKR1C1, AMOT, AMZ2, ARHGAP35, ARID4B, ART3, ASB4, ATP6V1C1, ATXN7L1, CACNA1F, CALR, CASP3, CDC25B, CDK10, CDK6, CENPC, CLDN18, CNGB1, CNTNAP1, COL8A1,
COLGALT2, CRISP3, CRK, CRYBB1, CRYZ, CTSD, CTSL, CYP2W1, CYSLTR2, DDR1, DFFB, DHRS2, DNAJB1, DNPH1, DPF2, DPY19L2P2, DUSP26, ECEL1, EML3, FAM135A, FAM149A, GPNMB, GRID2, GYS1, H2BC8,
HADHA, HFE, HLA-DRA, HLTF, HOOK1, HOXD10, HOXD11, IFT122, IGF2R, ISL1, KAZALD1, KDELR2, KNOP1, MAP7, MMP1, MTFR1, MVB12B, NCAPD2, NRG1, PLPP1, PRB1, RAB3GAP1, RARB, RECK, RFX5,
RPL39L, RXYLT1, S100A4, STXBP2, TCF21, TIMM22, TIMM9, TNFRSF21, WDTC1
